Gene list: SRA1 GSE20081 mcf7:129
Species: Homo sapiens
Database: Enrichr library MCF7 Perturbations from GEO
Study: GSE20081
Set type: genes differentially expressed in MCF7 cells after a perturbation
Resource: http://www.ncbi.nlm.nih.gov/geo/

Up-regulated or higher (309):
AASDH ABCA11P ACOX2 ADGRD1 ADM ADORA2B AEN AGAP11 AGL AGO2 ALDH1A3 ALDOC ANGPTL4 ANKEF1 ANKRD46 ANO8 AOX1 APOD ARFGAP3 ARHGAP18 ARHGDIB ARMC12 ASB9 ATP11C ATP1B1
ATP7B BBS12 BIRC3 BMP10 BMP4 BNIP3 BPIFA4P BPIFB1 BST2 C12orf75 CBFA2T3 CCL14 CCL15-CCL14 CCRL2 CCZ1B CD1A CDC23 CERK CFAP263 CFAP36 CFAP99 CIMAP3 CKB CLDN17 CLEC1A
CLIP4 COXFA4L3 CPPED1 CRYBB3 CST2 CXCL8 DDX60 DENND1A DHRS3 DNAAF11 DNAAF6 DNER DPCD DSCR8 DUSP5 DYNLRB2 DYNLT3 DZANK1 ECI2 EID1 EMG1 EPS8L3 ERO1A ERRFI1 ETFDH
FAM174A FAM222A FAM229B FBLN5 FBXL2 FBXO43 FFAR2 FGG FLJ16779 FOS GBE1 GDF15 GDPD3 GDPD5 GFPT2 GJB2 GLIS2 GOLT1A GPRC5A GPRC5C GPT2 GRAMD4 GULP1 GUSBP5 H2BC4
HEY1 HMOX1 HOXA1 HSPA4L IER3 IFI27 IFI35 IFI6 IFIT1 IFIT3 IFITM1 IFITM3 IFNA14 IFNA7 IFRD1 IFRD2 IFT70A IFT70B IFTAP IGFBP3 IGFL1 IMPA1 INSL4 IRF9 ISG15
ISG20 JAZF1 JKAMP KIF3A KLC2 KLF10 KRABD4 KRT1 LGALS3BP LINC00526 LINC00992 LINC01111 LINC01365 LOC100130992 LOC100287024 LOC100287289 LOC100288860 LOC100288985 LOC100290215 LOC100505656 LOC100506245 LOC100506476 LOC100506661 LOC100506813 LOC100507391
LOC101927286 LOC102546294 LOC102659288 LOC154872 LOC158402 LOC400684 LOC401052 LOC439911 LOC439951 LOC494150 LOC728084 LOC729162 LOC729680 LOXL1-AS1 LRRC10B MCOLN1 MED19 METTL1 MGC20647 MICAL1 MIOX MIX23 MLKL MME MMP1
MOK MSI1 MST1L MT3 MTFP1 MTLN NAP1L5 NCEH1 NKX1-1 NR4A2 NT5DC1 NT5E NUP35 OAS1 OAS2 OLMALINC OR14J1 OR5K1 PAK1IP1 PAM16 PANX1 PAQR5 PARD3-DT PARP12 PASK
PATL2 PCAT6 PCDH8 PDCD2L PEDS1 PINX1 PKIG PLAC8 PLEKHH2 PLPP7 PODXL POLRMTP1 PPP1R15A PRR15 PSKH1 PSMB10 PTK6 PTPRT PUS7 RAB36 RAB43 RASA4CP RASD1 RBP7 RBPMS2
RELB RERG RET RETREG1 RFK RHOBTB2 RHOF RHPN2 RIOK1 RLN2 ROR1-AS1 RPE RPF2 RPP40 RSPH1 SACK1A SDR16C5 SECTM1 SEMA3G SEPTIN10 SERPING1 SESN2 SLC18A1 SLC1A1 SLC25A32
SLC27A2 SLC30A9 SLC35C1 SLC37A3 SLC4A3 SLC4A7 SLC6A18 SLC9A7 SMN2 SOX9 SPAG4 SPATA41 SSUH2 ST20-AS1 STAM STARD4 SYNGR3 TAF1A TAF5LP1 TBC1D19 TFF1 TFF3 TGM5 TIGAR TIMP3
TMEFF1 TMEM139 TMEM176A TMEM178A TMEM179 TMEM51 TMEM64 TMPRSS3 TNFRSF11B TNNT1 TPRG1L TPRXL TRIM73 TRPC1 TSNAXIP1 TUBB6 TUSC8 TYRP1 UBE2L6 UBE2QL1 UGCG USP18 WNT1 ZBTB25 ZBTB34
ZNF222 ZNF329 ZNF334 ZNF432 ZNF468 ZNF57 ZNF70 ZNF708 ZNRF3

Down-regulated or lower (291):
UBL3, LOC100509764, GFPT1, SCUBE2, SLC39A10, TSSK4, NUCB2, ALDH4A1, CAV2, AKTIP, EDNRA, CMKLR2-AS, KCNK12, PPM1J, KRT81, CLMP, GABRP, MAP2, DHRS2, SH2D4A, PCDHB14, BEX5, ZNF136, UPK1A, UGDH,
TP53INP1, CHRNB4, MDFI, SCGB3A1, TGFB2, STS, NUDT3, LINC03124, ARL6IP1, IL1R1, S1PR3, NET1, GEM, ST8SIA4, PLGLA, VRTN, SGCE, MPZL2, FOXB1, HCAR3, GLDC, CCN2, LOC100507487, LINC00659, B3GNT4,
PURA, PWWP3B, SGCG, ENPP1, SLC6A5, SLC38A2, GPALPP1, UPK2, TMEM65, CBFB, LOC100509961, ASAP1, CDH3, ACSL1, EDARADD, IGIP, ARHGEF26-AS1, RMI2, PRPS1, UGT1A8, SLC7A11, LGR6, NAMPT, PAIP2B, FLG,
TMEM170B, DENND6A, TMEM106C, MFSD1, DENND4A, FLJ31713, RTL5, LOC728445, GPR87, ITPR1, NTS, ABCB10, AMMECR1, NACA2, CALML5, CHMP1B, MT1E, SMIM12, IDO1, TRIM2, COL5A1, STK38L, APPL1, OR4D2, ASIP,
CLPS, PHEX, MT2A, LOC101929550, RAB21, EML1, PITPNA, PRAMEF12, SLC16A4, OSR2, XG, AEBP1, SMAGP, CCN1, ZCCHC24, ODAPH, SNAI2, ATP10D, LOC100507773, PSD3, IGFBPL1, LOC100505570, USP3-AS1, ANKRD42, SLC46A3,
ZNF107, PMEPA1, ERMP1, RFX5, LTB4R2, AMMECR1L, SPDL1, EDEM1, LOC221272, BLNK, LOC100507005, NBPF20, TUBBP5, TBL1X, PTPRG-AS1, CDC20, RNF19A, SLC24A3, CKAP2L, FLJ44896, CEBPA-DT, USHBP1, SH3BGRL2, LOC653513, ASAP1-IT2,
AGR2, ARSG, FTO, GEN1, LOC154761, RHOBTB3, SEMA3E, CEP15, SESTD1, HHIP-AS1, SRA1, DSCAM, CPZ, LOC100289086, UPK3B, GLUL, ANKRD35, BFSP1, NCF1, FAM41AY1, LOC100509683, FAM225A, LOC101928909, C1orf226, BEX1,
OTX1, LOC100505584, SLC30A7, MT1F, AHRR, JAKMIP3, RPS8, DUSP10, CLIC2, LOC100506802, CBX1, TBP, LOC286052, HOXB2, EYA2, ZDHHC8BP, OAZ2, KHNYN, TEKTL1, TP53I11, FILIP1L, C1orf54, DENND1C, PCAT7, NEK7,
ABLIM3, NTAN1, AK3, PLEKHA1, ATOSA, TMEM88, MT1H, PLGLB2, CDKN2B, UCA1, PPIF, ASAP2, LAMTOR2, NUAK1, TMEM41A, PTPN23, MT1HL1, GABBR2, PLEKHA6, LCE1B, KIR3DS1, CCDC122, TNS2, YIPF6, ADAM11,
SPOPL, CLEC3A, LY6G6D, MT1X, GALNT3, NTRK3-AS1, LINC01107, LOC100507345, SIGLEC17P, CYP2A7, LINC00556, NFE2L2, SLC12A5, ARIH2OS, SIPA1L1, GSTM4, PGCKA1, GLE1, THBS1, ITGB6, SLK, HMG20A, SLC31A2, ZNF680, PLEKHS1,
INHA, KIAA0319, ABCA1, EFNB3, IL1R2, CPLX1, ABHD5, NHLRC3, PSCA, TNFSF12, STARD5, INSIG1, CCN5, VTCN1, SPOCK1, CRISP3, LOC729887, DIO2, NYNRIN, GUCY2D, CKMT1A, KLHDC7B, BCL6, POU3F3, CYP4B1,
ZDHHC7, INCENP, LOC100506828, CRYBG1, LOC100287411, FAM117A, TNFRSF21, CAV1, VPREB3, KRTAP1-5, CHPF, ADGRF1, OPN3, FRMD8P1, INAVA, ENTPD3
